CPC006 NCIH2073 6H-BRD-A36630025-0.35
Homo sapiens, Enrichr library LINCS L1000 Chem Pert

Set type: genes differentially expressed after treatment with a drug or compound
Resource: https://clue.io/

Up-regulated or higher (85):
RBCK1 DDB2 ATG9A HEXB UBQLN2 AP1M2 AHCYL2 DDIT4 NRF1 CYP2A7 NVL IL16 APOE LOC644450 HLTF GNL3L AICDA BNIP3L RASGRF1 CNPPD1 EHD1 IDH3A ZNF83 HRC STAT3
GUF1 GAA UBE2C DAG1 ADRA1A NR1H2 LST1 NFX1 CCKBR CAPZA2 NOP14-AS1 ARL6IP4 NOS3 NUP214 CLEC10A DIPK2B CCDC25 HEMK1 CNOT1 HADHA NRG1 DGCR6L ARRB2 JAG1 XBP1
P4HTM INF2 NPRL3 ASMT CDC42 NOL3 RAB11B ATRX C6orf62 LOC440434 ARHGAP35 ABCA6 PAGR1 AP2S1 DKC1 SEC61A2 PGRMC1 BRAP ELAVL2 HEBP1 ASB4 TMEM230 AHNAK ABCA5 P2RY14
SNTB2 KCNJ12 EMILIN1 ACAA2 MBNL2 DRD1 NEDD4L P2RY2 FERMT2 CREB3L1

Down-regulated or lower (92):
- B9D1 (B9 domain containing 1)
- TMEM268 (transmembrane protein 268)
- CRIPT (CXXC repeat containing interactor of PDZ3 domain)
- PKLR (pyruvate kinase L/R)
- REEP4 (receptor accessory protein 4)
- BOP1 (BOP1 ribosomal biogenesis factor)
- CCDC91 (coiled-coil domain containing 91)
- ARID4B (AT-rich interaction domain 4B)
- ABCC8 (ATP binding cassette subfamily C member 8)
- PPID (peptidylprolyl isomerase D)
- ERLIN1 (ER lipid raft associated 1)
- CHRNA9 (cholinergic receptor nicotinic alpha 9 subunit)
- FDFT1 (farnesyl-diphosphate farnesyltransferase 1)
- APOBEC3G (apolipoprotein B mRNA editing enzyme catalytic subunit 3G)
- GFI1B (growth factor independent 1B transcriptional repressor)
- ALX1 (ALX homeobox 1)
- CHD7 (chromodomain helicase DNA binding protein 7)
- KAT8 (lysine acetyltransferase 8)
- PRKAR1A (protein kinase cAMP-dependent type I regulatory subunit alpha)
- GABRR2 (gamma-aminobutyric acid type A receptor subunit rho2)
- DNTTIP2 (deoxynucleotidyltransferase terminal interacting protein 2)
- MAPKAPK5 (MAPK activated protein kinase 5)
- RAC2 (Rac family small GTPase 2)
- ATXN10 (ataxin 10)
- CLU (clusterin)
- DDR1 (discoidin domain receptor tyrosine kinase 1)
- CNOT6 (CCR4-NOT transcription complex subunit 6)
- TG (thyroglobulin)
- POLD4 (DNA polymerase delta 4, accessory subunit)
- GIT2 (GIT ArfGAP 2)
- TLCD3A (TLC domain containing 3A)
- PTPN1 (protein tyrosine phosphatase non-receptor type 1)
- BTN3A1 (butyrophilin subfamily 3 member A1)
- DBP (D-box binding PAR bZIP transcription factor)
- PPIG (peptidylprolyl isomerase G)
- CDKL5 (cyclin dependent kinase like 5)
- DSN1 (DSN1 component of MIS12 kinetochore complex)
- EIF4B (eukaryotic translation initiation factor 4B)
- IL27RA (interleukin 27 receptor subunit alpha)
- PUS7L (pseudouridine synthase 7 like)
- CCDC40 (coiled-coil domain 40 molecular ruler complex subunit)
- CAPN9 (calpain 9)
- CCND3 (cyclin D3)
- STAT5B (signal transducer and activator of transcription 5B)
- EHMT1 (euchromatic histone lysine methyltransferase 1)
- FUBP1 (far upstream element binding protein 1)
- GTF2A1 (general transcription factor IIA subunit 1)
- CRHR1 (corticotropin releasing hormone receptor 1)
- PRKAR1B (protein kinase cAMP-dependent type I regulatory subunit beta)
- MIA2 (MIA SH3 domain ER export factor 2)
- ASIC2 (acid sensing ion channel subunit 2)
- STX1A (syntaxin 1A)
- CEP68 (centrosomal protein 68)
- ERGIC3 (ERGIC and golgi 3)
- GDPD5 (glycerophosphodiester phosphodiesterase domain containing 5)
- HFE (homeostatic iron regulator)
- EAF2 (ELL associated factor 2)
- CCL5 (C-C motif chemokine ligand 5)
- TIMELESS (timeless circadian regulator)
- ATP5PB (ATP synthase peripheral stalk-membrane subunit b)
- FMO2 (flavin containing dimethylaniline monoxygenase 2)
- COG7 (component of oligomeric golgi complex 7)
- NUP62 (nucleoporin 62)
- TJAP1 (tight junction associated protein 1)
- EDA (ectodysplasin A)
- PSORS1C2 (psoriasis susceptibility 1 candidate 2)
- DAXX (death domain associated protein)
- PTPN13 (protein tyrosine phosphatase non-receptor type 13)
- SOX11 (SRY-box transcription factor 11)
- AAK1 (AP2 associated kinase 1)
- ADGRE5 (adhesion G protein-coupled receptor E5)
- ENSA (endosulfine alpha)
- ATP6V0C (ATPase H+ transporting V0 subunit c)
- CYP2C9 (cytochrome P450 family 2 subfamily C member 9)
- MYL9 (myosin light chain 9)
- KIF15 (kinesin family member 15)
- COPS8 (COP9 signalosome subunit 8)
- GJB5 (gap junction protein beta 5)
- KCNQ2 (potassium voltage-gated channel subfamily Q member 2)
- LAGE3 (L antigen family member 3)
- COMMD4 (COMM domain containing 4)
- DKK3 (dickkopf Wnt signaling pathway inhibitor 3)
- IFI44L (interferon induced protein 44 like)
- STMN1 (stathmin 1)
- CCDC33 (coiled-coil domain containing 33)
- FGFR2 (fibroblast growth factor receptor 2)
- HIC2 (HIC ZBTB transcriptional repressor 2)
- ASB1 (ankyrin repeat and SOCS box containing 1)
- PPARG (peroxisome proliferator activated receptor gamma)
- GALE (UDP-galactose-4-epimerase)
- ABCC6 (ATP binding cassette subfamily C member 6)
- ADAM28 (ADAM metallopeptidase domain 28)
